Organism: Homo sapiens
Source: Enrichr library Sciplex Drug Perturbation Signatures 2025
Set type: genes differentially expressed after treatment with a drug or compound
Resource: https://jaspar.elixir.no/

Up-regulated or higher (500):
AAK1, ABCC1, ABCD3, ABHD3, ABL2, ACACA, ACAP2, ACTN4, ADCY9, ADGRA3, ADGRE5, ADNP, AGFG1, AGGF1, AGPS, AGTPBP1, AHCTF1, AKAP12, AKR1B10, AKR1C1, AKR1C2, AKR1C3, ALDH1A1, ALDH3A1, ANKRD11,
ANKRD26, ANKRD33B, ANXA2, ANXA4, ARHGAP11B, ARHGAP21, ARHGAP35, ARID1B, ARL6IP5, ARPC2, ARPC3, ARPC5, ASCC1, ASCC3, ASPH, ASPM, ATAD2, ATG4B, ATG5, ATL3, ATP2A2, ATP2B1, ATP5F1B, ATP8B1, ATRX,
ATXN7L1, B3GALNT2, B4GALT5, BARD1, BBS9, BBX, BCAR3, BCAT2, BCOR, BEND7, BFSP1, BLM, BLTP2, BMP6, BMPR2, BRCA1, BRI3BP, BRIP1, BSG, CAMK2G, CAPNS1, CARMIL1, CAVIN1, CCDC138, CCNI,
CCNY, CCSER2, CDCA2, CDK12, CDK17, CDK6, CDR2, CELSR1, CENPB, CENPK, CEP128, CEP250, CHCHD3, CHD1, CHD3, CHEK1, CHORDC1, CHUK, CLCN5, CLEC16A, CLIC1, CLIP1, CLPTM1, CLTC, CLTCL1,
CMC2, CMTM8, CNOT10, CNOT4, CNOT6, CNTNAP3, COA1, COL5A2, COMMD1, COPB1, CPNE8, CRADD, CRYBG3, CSE1L, CSGALNACT1, CTNNA1, CTSD, CTTNBP2NL, CXXC1, CYRIB, CYTH1, DCAF1, DCAF6, DDX46, DDX6,
DGKH, DHDDS, DHRS3, DHX36, DHX9, DIAPH1, DIAPH3, DICER1, DLG1, DNA2, DNAJC1, DNAJC7, DOCK10, DSCAM, DTNB, E2F2, EEF1A1, EEF1D, EEF2, EEF2K, EFNA5, EHMT1, EIF2AK2, EIF3A, EIF4G1,
EIF5B, EIPR1, EMSY, ENO1, ENOPH1, EPB41, EPB41L4A, ERBB3, ERBIN, ESYT1, ESYT2, EXOC5, EXOG, EXT1, EYA4, EZH2, FADS2, FAF1, FAM120C, FANCA, FBXO17, FCHSD2, FDFT1, FGD6, FGGY,
FLNB, FMN1, FOXK2, FTL, FUCA2, FUS, FYCO1, G6PC3, GAPDH, GAPVD1, GART, GATA3, GCLM, GFOD1, GLIS3, GNPAT, GNPDA1, GPC1, GPC6, GPR137, GPR39, GPX2, GRB2, GSPT1, GTF2I,
GTF3C2, GULP1, HADHB, HERC1, HERC4, HHAT, HIF1A, HM13, HNF4G, HNRNPC, HOMER2, HSF1, HSP90AA1, HSP90B1, HSPA4, HSPA5, HSPD1, IGF2BP1, IGF2BP2, IGSF11, IMMP1L, IMMP2L, INIP, INVS, IP6K1,
IPO5, IPO7, ITFG1, ITGB1, ITPRIPL2, KDELR1, KDM1A, KIAA0319, KIF18B, KIF5B, KNTC1, KRT18, KRT19, LARP4B, LCLAT1, LGR4, LIMS1, LLGL2, LOC112694756, LRP10, MACF1, MAML3, MAP1B, MAP4, MAP4K3,
MAP7, MAU2, MELK, METTL15, MGME1, MGST1, MGST3, MKI67, MLEC, MMS22L, MPHOSPH9, MPRIP, MRPS18B, MRTFB, MSH6, MTDH, MTF2, MVB12B, MYBL2, MYH9, MYOF, NAA15, NAA25, NAA50, NAP1L1,
NARS1, NARS2, NCAPG2, NCOR2, NEBL, NEDD4L, NEO1, NFATC2IP, NFIB, NHSL1, NIN, NKIRAS1, NME1, NOTCH3, NPTN, NR3C1, NR6A1, NRCAM, NRP1, NSD1, NT5C2, NUB1, NUDT5, NUFIP2, NUP153,
NUP62, NUP93, NUSAP1, NXPE3, OLA1, OPN3, OSBP, OSBPL9, P3H2, P4HB, PABPC1, PANK2, PARD6B, PDE10A, PDE7B, PDGFD, PDIA6, PDS5A, PHF6, PHGDH, PHIP, PI4KA, PICALM, PIK3R4, PITPNC1,
PJA2, POGZ, POLA2, POLG2, POLK, PPA1, PPCDC, PPIG, PPM1G, PPP1R10, PPP1R12A, PPP4R2, PPP4R3A, PRC1, PRDM2, PRELID2, PRKAR2A, PRKCSH, PRMT3, PRR11, PRR12, PRRC2C, PSMB1, PSMF1, PTEN,
PTGES2, PTOV1, PTPRA, PUM2, PUM3, PUS7, RAB10, RAB7A, RACGAP1, RAD21, RAD23B, RAI14, RASSF3, RBBP4, RBBP7, RBBP8, RBL1, RBM15, RBM3, RCAN2, RCOR1, REPS1, RHOBTB3, RIPK2, RNF169,
ROCK2, RPL18A, RPL37A, RPL5, RPL7, RPLP1, RPS14, RPS2, RPS4X, RPS6, RPS8, RSPO3, RTF2, RTN4, RTTN, SACS, SAMD4B, SCAF11, SCD, SCFD2, SCO1, SEC11A, SEC13, SEC24B, SEC62,
SENP6, SFXN5, SHTN1, SIK3, SIL1, SIPA1L3, SLC25A2, SLC35E1, SLC38A10, SLC39A6, SLC4A7, SLC75A1, SLC7A11, SLMAP, SLTM, SMAD3, SMARCC1, SMC4, SMG1, SMIM14, SMIM44, SNRPB, SNX24, SOX9, SP3,
SPG7, SPHK2, SPTAN1, SQLE, SQSTM1, SRGN, SRPK2, SRSF9, SSR2, STIL, STK24, STK39, STT3B, SWAP70, SYNE2, TAGLN2, TAOK1, TAOK3, TASOR2, TBC1D4, TBCA, TEAD1, TESC, TFF1, TFRC,
TKT, TMCC1, TMEM120B, TMOD3, TMPO, TMPRSS4, TNFRSF10A, TNFRSF1A, TNKS, TNS3, TONSL, TOP2A, TOP2B, TPI1, TRAP1, TRIP12, TRPM7, TUBA1B, TUBB4B, TXNRD1, UBA2, UBB, UBE2D3, UBE2K, UBE2R2,
UBE3D, UBXN4, UCK2, ULK2, UQCR11, URI1, USP37, USP40, UTRN, VAPB, VDAC1, VOPP1, VPS72, WDR33, WDR43, WDR62, WSB1, WWTR1, XPO6, YWHAB, ZCCHC8, ZNF143, ZNF260, ZNF292, ZNF800

Down-regulated or lower (500):
ABCC2, ABCC3, ABI1, ABR, ACIN1, ACOT7, ACYP2, ADAM17, AFF4, AGAP1, AHNAK2, AKT2, AKT3, ANAPC5, ANK3, ANKFY1, ANKH, ANKRD30A, AOPEP, AP1S3, AP3B1, APPBP2, AREG, ARFGEF1, ARFGEF2,
ARFGEF3, ARHGAP12, ARHGAP17, ARHGAP26, ARHGEF28, ARHGEF9, ARIH1, ARL15, ARMC8, ARMH3, ARSL, ASAP1, ASXL1, ATE1, ATP11C, AXL, B4GALT1, BABAM2, BAZ2B, BCAS3, BCL2L1, BCLAF3, BICRAL, BIRC6, BMPR1B,
BRAF, BTRC, CA12, CACNA1D, CACNB4, CALU, CAMK1D, CAMKMT, CARS1, CCDC91, CCT5, CD151, CD46, CD63, CDC27, CDC42BPB, CEMIP, CLASP1, CLDN2, CLIP2, CLSTN1, CLU, CNKSR2, CNKSR3, CNNM1,
CNTNAP3B, COG5, COPA, CORO2A, CP, CRIM1, CRLF3, CSTPP1, CTNND1, CUL5, CUX1, CYP24A1, CYP2S1, CYTH3, DARS1, DCAF5, DCBLD1, DCBLD2, DDX18, DENND1A, DENND5B, DGKD, DHTKD1, DIP2C, DKK1,
DLG5, DNAJC10, DOCK1, DOCK9, DOP1B, DPP8, DPY19L3, DTL, DYNC1H1, EDN1, EEIG1, EGLN1, EHBP1, EIF2AK3, ELF2, ELF3, EML4, EP300, EPB41L1, EPS8, ERC2, ERRFI1, EVA1C, EXOC4, EXOC6B,
EZR, FAM107B, FAM114A1, FAM174B, FBL, FBXL20, FBXO11, FCGBP, FILIP1, FLNA, FN1, FNDC3B, FOCAD, FOSL1, FOXJ3, FOXK1, FRMD3, FRMD4A, FSTL4, FUBP3, FZR1, GABPB1, GALK2, GALNT10, GALNT15,
GATAD2A, GFPT1, GLG1, GLI2, GLS2, GMDS, GOLGA4, GOLGB1, GOLM1, GOSR1, GPATCH8, GPCPD1, GPD2, GPRC5A, GRAMD1A, GRB10, GRID1, GRN, H3-3B, HACD2, HIP1, HIPK2, HLCS, HLTF, HMOX1,
HSD17B14, HSDL2, HSPA9, HSPG2, IER3, IFT74, IFT81, IGF2BP3, IGF2R, IGFBP4, INPP4B, IQGAP2, IQSEC2, IRS2, ITGB5, JMJD1C, KANK1, KATNBL1, KDM2A, KDM5B, KIF1B, KIF21A, KIFC3, KLF12, KLF13,
KLHDC10, KRT81, KTN1, KYNU, L2HGDH, LAMB1, LDLR, LHFPL2, LITAF, LMAN1, LPAR1, LPGAT1, LPP, LRCH1, LRMDA, LRP1B, LRRFIP1, LRSAM1, LSM14A, LTBP4, LUC7L3, MACROD2, MAN1A2, MAP3K11, MAP3K21,
MAPKBP1, MARK3, MBTPS1, MCTP1, MCU, MED13L, MED15, MEF2A, MEIS3, METTL16, MFHAS1, MGLL, MICAL2, MKLN1, MLLT6, MLPH, MMAB, MON2, MORF4L1, MTCL1, MTHFD1L, MTUS1, MTX2, MUC5AC, MUC5B,
MYO1D, MYO1E, MYO9A, N4BP2L2, NBEAL1, NCOA6, NCOR1, NDFIP1, NDUFAF6, NDUFB2, NEDD4, NEDD9, NEMF, NF1, NFAT5, NFATC3, NFX1, NIBAN2, NINL, NIPBL, NOSTRIN, NPAS2, NR1D2, NR4A1, NRAS,
NRG1, NRP2, NTRK3, OGDH, OPHN1, PACS1, PAN3, PAPPA, PAQR5, PATJ, PAWR, PBRM1, PBX1, PCBD2, PCCA, PCDH9, PCDHB16, PCMTD1, PDE1C, PDE4D, PDE7A, PDE8A, PDLIM5, PEAK1, PEX13,
PHF21A, PIGF, PIK3C2A, PIK3CA, PLA2R1, PLAUR, PLCB4, PLCE1, PLD3, PLEC, PLEKHH2, PMEPA1, PPARG, PPFIBP1, PPM1F, PPP2R2C, PPP2R5A, PPP3CA, PPP3CC, PRICKLE2, PRKAA2, PRKAR1B, PRKCA, PRKCI, PRPF8,
PRTG, PSMC6, PTPN12, PTPRM, QRICH1, R3HDM2, RAB11FIP3, RAB1A, RAB31, RABEPK, RABGAP1L, RAD9A, RALGAPA1, RALY, RAP1B, RASA2, RBM39, RBM6, RC3H1, REEP3, RERE, RGS17, RHOBTB1, RHPN2, RICTOR,
RNF115, RNF145, RNF19A, RNF216, ROCK1, RPH3AL, RPL10A, RPL15, RPL23, RPL27A, RPL35, RPL6, RPL7L1, RPRD2, RPS11, RPS16, RRAS2, RRP12, RSL1D1, S100A11, SCAMP1, SCAPER, SEC31A, SEMA4B, SERPINA2,
SERPINB1, SERPINE1, SESTD1, SETD5, SEZ6L2, SFXN4, SH3PXD2A, SH3PXD2B, SH3RF1, SHLD1, SINHCAF, SIPA1L1, SKIL, SLC12A2, SLC20A1, SLC20A2, SLC23A1, SLC25A37, SLC30A9, SLC35F3, SLC39A11, SLC41A2, SMAD2, SMARCAD1, SMC5,
SMOC1, SMURF2, SNX1, SNX25, SOS1, SPATA7, SPCS1, SPNS1, SPOP, SRSF10, ST3GAL2, ST6GAL2, STAT3, STK10, STRN, STX8, SUPT3H, SUPT6H, SYAP1, SYMPK, SYNE1, SYT1, TAF15, TALDO1, TANK,
TAPBP, TBC1D12, TBC1D8, TBL1XR1, TBX18, TCERG1, TCF12, TENT4A, TFPI, TGFBI, TGFBR2, THOC2, THSD4, THSD7A, TM4SF1, TMEM165, TMEM214, TMEM41B, TMEM65, TMSB10, TMSB4X, TNFRSF21, TNKS2, TNRC18, TNS4,
TOM1L1, TOP3A, TOP6BL, TP53, TP63, TPM1, TPM2, TPM3, TPM4, TRNP1, TSC22D1, TSG101, TSPAN14, TSPAN4, TULP3, TUT4, TXNDC15, UACA, UBE2Q2, UBE2Z, UBE3C, UBR4, UBR5, UNC5D, USP22,
USP32, USP47, UTP6, VCAN, VPS13B, VPS53, VPS54, VPS8, WDFY1, WDR20, WDR70, WRN, WWC1, WWP1, YARS1, YEATS2, ZBTB20, ZFAND3, ZFHX3, ZMYM2, ZMYND8, ZNF609, ZNRF3, ZSWIM5, ZSWIM6

Gene set: A549 CEDIRANIB 1ΜM 24H
